Gene list: GOLGA8A OE human GSE9951 sample 1579
Species: Homo sapiens
Database: Enrichr library Gene Perturbations from GEO
Study: GSE9951
Set type: genes differentially expressed after knockdown, knockout, mutation or overexpression of the named gene
Resource: http://www.ncbi.nlm.nih.gov/geo/

Up-regulated or higher (311):
ABCB10, ABCD3, ABHD3, ADAM1A, AFAP1, AGL, AGO2, AGPS, AMN1, AMY2B, ARL13B, ARL5B, ASAP2, ASCC3, BACH2, BBIP1, BBS7, BCL2A1, BCLAF1, BNC1, BRIP1, BTAF1, C14orf39, C7orf57, CCDC138,
CCDST, CCL20, CCN2, CCNG2, CD302, CD55, CDKN3, CENPK, CENPU, CEP170, CEP192, CFAP263, CFHR1, CHGB, CHMP1B, CHST15, CHSY1, CLDN1, CMPK2, CREB5, CRIM1, CSF3, CXCL1, CXCL10, CXCL11,
CXCL3, CXCL8, CYP24A1, DDX46, DDX60, DDX60L, DEK, DIAPH3, DKK1, DMXL1, DPY19L4, DUSP4, DUSP5P1, EDN1, EGR3, ELOVL7, EOGT, EPS8, EPSTI1, EREG, ERRFI1, FAM110C, FBXO11, FERMT2, FKTN,
FMR1, FNBP1L, FOS, FOSL1, FOXD1, FOXQ1, FRG1BP, FZD6, FZD7, GBP3, GCH1, GCLM, GCOM1, GEM, GEN1, GFPT2, GLMN, GOLGA6L5P, GOLGA8B, GOLGA8H, GRB14, GREM1, GSKIP, H2AC6, H2BC4,
HACE1, HBEGF, HERC5, HIBCH, HIVEP1, HNRNPU, HS3ST3A1, HSD17B6, IFFO2, IFIT1, IFT74, IFT88, IL11, IL1A, IL1B, IL6, INAFM2, INPP4B, INTS2, IRS1, IRS2, JADE3, JARID2, KCTD3, KCTD7,
KDM2B, KDM7A, KIF14, KIF3A, KLHL13, KLHL21, KLRC1, KNTC1, KRTAP2-3, LAMB1, LENG8, LIF, LOC100129550, LOC100286909, LOC100288092, LOC100288675, LOC100289049, LOC100289230, LOC100505946, LOC100506718, LOC100506730, LOC100506828, LOC100506935, LOC100507328, LOC100507455,
LOC100507773, LOC100509558, LOC202025, LOC286052, LOC401317, LOC439911, LRBA, LXN, LY75, MACIR, MAMDC2, MAP3K21, MAP3K7CL, MAP4K3, MCCC1, MEFV, METRNL, MICU3, MIR21, MIR4453HG, MIR646HG, MLLT11, MMP1, MNS1, MNT,
MOB1B, MPLKIP, MSANTD2, MT-ND6, NABP1, NAMPT, NANOS1, NCKAP5, NECTIN3, NEK7, NET1, NHS, NME7, NMRAL2P, NOP58, NR4A2, NT5E, NTN4, NUDT11, NUDT19, NUP107, OMA1, OSBPL9, OVOS2P, PABIR2,
PALLD, PAN3, PBK, PCMTD1, PDCD4, PDIK1L, PFKFB3, PGBD5, PHACTR3, PHF14, PKD2, PLA2G4A, PLD6, PLEKHA7, PLS1, POGLUT3, POLI, PPP1R3C, PRELID3B, PRPS2, PRSS23, PTGR2, PTHLH, RAB30-DT, RAD51AP1,
RAD51L3-RFFL, RAI14, RAPH1, RASA1, RASSF3, RB1CC1, RBM12, RBM24, RGPD8, RGS2, RND3, RNF44, ROBO1, RPGR, RPS6KA3, RRM2B, SCARNA15, SCG5, SCML2, SENP6, SGCE, SGMS2, SH2B3, SHISA2, SIRT1,
SLC35G2, SLC38A4, SLC46A3, SLC6A15, SLC7A11, SLITRK6, SMC2, SMG1P3, SMURF2, SOX7, SOX9, SPAG1, SPATA2L, SS18L1, STARD4, STK17A, STK38L, STMP1, TBC1D15, TBC1D31, TBCK, TCAM1P, TJP1, TM4SF1, TMCC3,
TMEFF2, TMEM154, TMEM41B, TMEM68, TNFAIP3, TOP2B, TOPBP1, TPRG1, TRIM22, TRIM52, TRMT11, TTC39B, UBA3, UBL3, USP53, USP9Y, VANGL2, VASN, VEGFC, VGLL3, WDR47, XPR1, YPEL5, ZBTB2, ZDHHC11,
ZEB1-AS1, ZFP30, ZNF112, ZNF280C, ZNF283, ZNF468, ZNF600, ZNF670, ZNRF2, ZNRF3, ZSWIM6

Down-regulated or lower (289):
AATF, ABT1, ACTBP9, ACTN4, ADAT1, AHSA1, AKAP12, ALYREF, ANXA6, AP1M1, AP2M1, AP2S1, APTX, ARF5, ARFIP2, ARL6IP4, ARPC4, ASS1, ATP6V0D1, AXL, BAG3, BANP, BCAP31, BRI3BP, BRMS1,
BSG, BST2, C12orf43, C12orf57, C19orf53, C1R, C8orf33, CALR, CAPG, CARD6, CDC25B, CDC37, CDK2AP2, CDK5, CHAC1, CIRSR, CLIC1, CNOT10, COASY, COL4A2, COPG1, CRABP2, CREB3, CRELD2, CSRP1,
CTSA, CTSD, CYBC1, CYREN, DAP, DAW1, DDX23, DGAT1, DIRAS3, DLEU1, DMKN, DNAJB1, DNAJB9, DNTTIP1, EDF1, EEF1G, EIF3G, EIF4A1, EIF4EBP1, EIF4G1, ELOVL1, EMG1, ENO1, ENOX1, EOLA2,
FAAP24, FADS3, FAM50A, FAM86B1, FARSA, FIS1, FLII, FLNA, FLNB, FLNC, FTL, FUOM, FXYD5, GALNT6, GET3, GJB5, GLIPR1, GMPPA, GNAI2, GPX1, GPX3, GPX4, GSTP1, H19, HERPUD1,
HLA-B, HMOX2, HOMER2, HSP90AB1, HSPA1B, HSPA5, HSPB1, HYOU1, ICAM3, ID1, IFI27, IFITM1, IGFBP3, IGFL1, IL12RB2, IL1R2, IL32, ILK, INAVA, INO80E, INTS13, IRF2, ISG15, ITGA3, KANK4,
KCNK6, KRT16, KRT17, KRT6B, KRT75, LIAS, LINC00537, LMNB2, LOC100506325, LOC727916, LSM12, LSM2, MAD1L1, MAEA, MANF, MARCHF2, MCM2, MCM5, MDK, MED15, MED8, MEN1, METTL2A, MFAP2, MGLL,
MLEC, MLF2, MPG, MRPL17, MRPL2, MRPL37, MRPL54, MSN, MTG1, MTMR4, MYADM, MYDGF, MYG1, MYL7, MYL9, NAGK, NAP1L5, NAT10, NDUFA13, NEFH, NELFE, NOC4L, NPTX1, NRBP1, NTAN1,
NTHL1, NUDT18, NUDT6, NUPR1, P4HB, PARP12, PCTP, PHB1, PHGDH, PKM, PLAT, PLEC, PLIN3, PLP2, POLR2E, PORCN, PPIB, PPP1CA, PRCC, PRDX5, PREB, PRELID1, PRPF8, PRSS16, PSAP,
PSMC3, PSMD3, PSME1, RAB31, RALY, RBM4, RBMX2, RFC2, RFWD3, RFXANK, RHCG, RHOC, RHOD, RNASEK, RNF113A, ROMO1, RPL10L, RPL18AP3, RPL29, RPL36, RPL8, RPLP0, RPN1, RPS14P3, RPS19BP1,
RRAS, RYR1, S100A16, SAA2, SDCBP2, SDF2L1, SDHA, SDHAF2, SEC24C, SEC24D, SELENOM, SELENOW, SETP4, SH3BGRL3, SHMT2, SLC1A5, SLC25A11, SLC3A2, SLC43A3, SLC7A5, SLFN11, SLPI, SNX17, SPOP, SRM,
SRPRB, SSR2, STIP1, STT3A, STX18, SYNC, TAGLN, TAGLN2, TENT5B, THG1L, TLE5, TMEM138, TMEM187, TNNT1, TP53RK, TPD52L2, TPM4, TPX2, TRIM27, TTI2, TTLL12, TUBB2A, UBAC1, UBC, UBE2S,
UPRT, UQCRC1, VAMP8, VKORC1, VLDLR, VPS72, WARS1, WDR46, ZBTB6, ZNF32, ZNF394, ZNF593, ZNF791, ZNHIT1
